# MMGT1

Organism: Homo sapiens
Source: CM4AI KOLF21J CRISPRi Gene Perturbation Atlas, Harmonizome

Up-regulated genes (246):
ABCA4, ACER1, ACVR2B, ADH1A, AIRE, AKIRIN1, AMER2, ANKRD22, APOB, APOBEC4, APOO, ARHGAP18, ARSG, ASCL3, ATP6V1D, AVPR1A, BATF2, BCL2L13, BEND6, BHLHA9, BIN2, BMP10, BPIFC, BRF1, BRINP2,
BSX, C6orf52, C7orf57, C8orf74, CAMK1, CBLIF, CCDC154, CCDC78, CCR3, CD177, CD200R1, CD226, CD79A, CDHR3, CFAP141, CFAP91, CHAD, CHL1, CHRD, CHRM4, CIDEC, CIMAP1B, CISH, CLCF1, CLCNKB,
CLEC19A, CLEC7A, CNTN2, COL11A2, COX14, CPA2, CRYAA, CSPG4, CTXND2, CXorf58, CYP2C8, CYSLTR1, DAO, DBNL, DGCR6, DKK1, DKK2, DNAJC8, DSCAM, DUOX2, EEF1D, EMX2, ENTHD1, ESRRB, FAM187B,
FAM241A, FBXO2, FGD2, FGF23, FGF9, FOXC2, FOXD4L5, FOXJ1, FRS3, GALNT15, GARIN6, GFY, GLIPR1, GLRA1, GPR50, GPR55, GPR61, GRM6, GSTT2, GTF2A1L, GTSF1, GUCY1A1, H1-0, H3-7, HCRTR2,
HRC, HTD2, IL17D, IL1A, IL31RA, IL3RA, IL6, KATNBL1, KIF26B, KLHL25, KLRF1, LAIR1, LCN1, LDLRAD2, LOC122455342, LONRF3, LPAR5, LRRIQ4, LTK, LY6G6D, LY6L, LYLDT1, MAK, MAS1, MIEF2,
MLLT11, MMAA, MRAP, MRPL53, MSTO1, MYO1G, MYO7A, MYOT, NDUFS4, NMUR2, NPIPA3, NPIPB11, NWD2, OGT, OR2AT4, OR2B6, OR2T8, OR51B5, OR9Q1, OSTN, OTOF, P2RX6, P2RY2, PADI1, PAG1,
PAX5, PCDH20, PCDHB14, PCDHGB4, PCM1, PDCD1, PEAK3, PFN4, PHYHIPL, PLAG1, PLCZ1, PMS1, PON1, PPBP, PPIP5K2, PRDM7, PRR15L, PTH1R, RAB10, RAB15, RAB7B, RACGAP1, RASGRF1, RBM23, RBP4,
RIPPLY2, RNF222, RPA4, RPH3A, RSPH10B2, SCGN, SCN10A, SCT, SEL1L2, SELENON, SERINC1, SFXN3, SIM2, SLC10A4, SLC16A8, SLC22A24, SLC24A5, SLC25A20, SLC37A1, SLCO2B1, SLITRK1, SLTM, SMCO1, SMLR1, SMPX,
SNX20, SPAAR, SPACA7, SPDYC, SPNS2, SPRR1B, STAR, SULF1, TARP, TAS2R10, TAS2R5, TCP11X2, TDRD1, TENT5B, TEX19, TIGIT, TMEM134, TMEM45B, TMPRSS11F, TMPRSS13, TMPRSS3, TNFRSF19, TPBGL, TREML2, TRIM41,
TRPC5OS, TTC36, TUBB1, TUSC2, UBA7, UBE2Z, VSIR, VSX1, VTCN1, WDFY4, WFDC13, YIPF3, ZBTB3, ZC3H10, ZGPAT, ZNF132, ZNF304, ZNF436, ZNF444, ZNF492, ZNF726
